# FHIP1A

Organism: Homo sapiens
Source: Harmonizome dataset LINCS L1000 CMAP CRISPR Knockout Consensus Signatures
Set type: gene perturbation
Association: gene-gene associations by differential expression of gene A following perturbation of gene B
Measurement: gene expression by L1000 assay

FHF complex subunit HOOK interacting protein 1A (NCBI Entrez Gene Database, 729830)

Increased expression (249):
SSBP2, SCGB2A2, AQP3, COG7, FABP7, GRIA2, GABRP, LTF, HOPX, CRYAB, TACSTD2, CHI3L2, DUSP5, KCNJ16, JCHAIN, CYP1B1, NFATC3, NES, ADO, RNF167, POU2AF1, NELL2, TMEM45A, SYT1, SORBS2,
PEA15, PAPSS2, KRT17, MTCL1, MS4A1, IRS2, CSTA, RFC5, ID4, CLU, ZYX, CHRDL1, GAL, CXCL13, TENM1, KRT15, SLC1A3, EGR2, CXCL2, FKBP11, BLNK, TMEM158, NEFH, GALNT7, SCGB1D2,
MXI1, TNC, CSRP2, IGFBP4, RND3, HK2, CHGB, HMGCS1, CD79A, MT1X, DCLK1, CXCL5, CDK14, ELF5, CNR1, NDRG2, MYBPC1, DNAJC12, EEF1A2, ASS1, CXCL1, NR2F2, RTN2, XYLT1, GPM6B,
KRT14, MMP7, RAD23B, PDZK1IP1, PTN, TENT5A, DIPK1A, FJX1, TGFBI, AKAP12, VCL, PRUNE2, PARP8, STK10, FHL1, PAX5, PCSK1, BEX3, MAGEA3, MYBL1, EDNRB, PLK1, PRF1, TGM2, NFIB,
LYPD3, TLR4, ADARB1, NEFM, AZGP1, CEP15, LCP1, NR2F1, PRKACB, XIC, RASGRP1, GAP43, SOWAHC, DLST, SPINK2, PACSIN2, ZNF83, LITAF, SPRED2, WASL, IER2, ZMAT3, ADH1B, EML2, CXCL12,
OLFM1, BASP1, DNAJC7, KRT7, PDE8B, KANK2, MT1E, PTGER4, KMO, GSDME, UBE2S, FMO2, CSRP3, PDAP1, RET, PPL, NTRK2, ADAM12, BTG1, ZNF91, GRB7, MICAL3, KLF9, ASNS, TPM4,
KRT13, CASP2, REEP1, IL7R, PRPS1, CRABP2, GSTT1, ALDH1A2, CXCL6, FOXO3, AKAP8L, PTCH1, ADM, ZIC1, FKBP10, SEL1L3, TRIP6, TXLNA, RHOBTB3, CALR, ATP6V1D, PLCB1, NIBAN1, SEMA4C, TRIB2,
ADAMTS5, RRAS2, SHOX2, CX3CR1, SLC25A4, PRMT1, SERPINB2, RAI14, JARID2, CD81, VLDLR, KLRK1, NLGN1, SLC7A5, DRAP1, IFI16, SYNM, CKAP4, STK17A, CDC20, CLASRP, TMED9, EHD3, UGCG, COQ8A,
BNIP3, BCL6, SEZ6L2, BEX1, APMAP, TRAPPC3, DENND2D, MARCHF3, ITGA7, ROPN1B, OBSL1, HIRA, EGR1, FCMR, S100A8, CDC42EP3, CD70, SERTAD2, PYROXD1, RCAN1, TMEM255A, DNAJA3, NPIPB3, LPP, SLC25A1,
ZNF652, HMG20B, GSTK1, CBS, BBOX1, IL6, MID1, TCAF1, MT1F, TMEM176B, TNFRSF17, METRN, ZKSCAN1, HBP1, PDLIM3, G6PD, RAB8A, ANXA6, LCK, STMN2, ACTC1, TNFRSF1A, NFIL3, TOP2A

Decreased expression (250):
F2RL1 GPX2 RPS4Y1 ALDH1A1 IL1R1 AREG CXCL10 EPCAM COMP ANXA3 NINJ2 S100A4 SST LSM5 SELENOW RNASE1 AKR1C3 CLEC2B AKR1C1 AMH UBE2E3 DAPK1 AKR1C2 NUDT9 TFDP1
FCGRT ARPP19 ZBTB18 CNIH4 LYZ CEL LXN OLFM4 EVI2A MDK PLAAT4 SCD TMBIM1 SLC39A4 COL11A1 ACSL5 IFITM1 CDH1 ANXA4 TMEM14B EREG ALDH2 CADM1 MTUS1 SCNN1A
SPP1 FOXF1 PLLP CSTB COL10A1 ASRGL1 ASPH COL1A2 SNRPG MFAP2 HEBP2 MMP11 PPP3CA MMD NDUFB8 NPY CD163 RALB ST18 IPO13 GCNT3 SOX17 DKK1 STEAP1 CLC
HSPB1 C1QB CRIP1 TNS3 RPS5 MSLN SHB CTSZ BST2 MZT2A LST1 MUC16 RGS1 BTG3 MX1 PRG2 CBX1 FBXO21 FAM162A LRRC15 GAS6 LCN2 TRMT112 KRT8 PIGP
SH3TC1 TMC5 KLK8 AZIN1 FOXG1 IFIT1 ADD3 HMGB3 VIL1 TIMM8B TMEM50B MYRF ISG15 CHN2 SPINT2 SULF1 UCP2 ENY2 NFU1 SEC23A GSTO1 DPYSL3 SHTN1 MXRA5 FERMT1
FZD6 APOC1 COL5A1 UQCR11 RGCC NDUFB6 UBE2L6 HOXD1 CD93 COL5A2 COL6A2 CXCL11 ASPN NDUFB1 LTBP1 IL6ST CEACAM6 SEC31A GFUS FCER1G CDA CCNB1 MIR22HG H1-2 CHEK1
APIP MECOM ATP9A SC5D SAMSN1 SLIRP PPP1R14B MX2 FOLH1B IGFBP5 SAT1 STXBP6 NIPSNAP2 SLC7A7 FKBP3 NBL1 TIMM17B RBX1 TXN METTL5 NDUFB4 PNN CD55 MRPL18 MYB
CILP TYRP1 LOXL1 GPX7 MGST3 HSPE1 WNK1 FDX1 COX7B ACAT2 PER2 MRPS16 RBM7 MED28 VSIG4 S100A6 CNIH1 PLAT WFDC2 YWHAZ ZNF706 CDH17 HOXB6 MPZL2 CFTR
MS4A6A RFK HNRNPDL DDHD2 SERPINA1 PEX2 FTH1 TGFBR2 MRPL13 PLSCR1 KLK6 JPT2 NSG1 GRP TP53I3 HERC6 PMEPA1 IL1R2 ATP5ME CLIC5 MTERF3 JAM3 POLR2D TMEM258 UGT2B28
IFI27 GALNT6 KRT20 TRAM1 GREM1 ABCC4 ZNHIT3 TPSAB1 TTC3 LAGE3 CD9 MTDH DCHS1 ID1 TRAPPC2L PDGFC ATP5F1E ELOC IVNS1ABP BST1 ELOB SH3BP4 MGST2 BGN IFT25

Link: https://ncbi.nlm.nih.gov/gene/729830
